Set: CPC013 MCF7 24H-vorinostat-10.0
Species: Homo sapiens
Database: Enrichr library LINCS L1000 Chem Pert
Set type: genes differentially expressed after treatment with a drug or compound
Resource: https://clue.io/

Up-regulated or higher (242):
DCTD CAPRIN1 GNAI3 PTN DAPK1 CD44 H2AX MAP3K4 IFT122 TLR5 C1QB DPM2 LAMA3 ATP6V0E1 CAPN1 RMC1 CRISP1 PRPF18 CDKN2A BMAL1 NEU2 C2CD2L CDKN2D ECEL1 PKP3
CTNNA1 ARMH3 GALR2 NOTCH1 DUSP22 ARHGAP12 CALU SNX6 ADAMTS7 VCAM1 DPT DSG2 ANGPTL2 PROS1 GRM1 SEPTIN6 DR1 NBR1 CS SPP1 CEP68 PNP GTF2E2 DSTNP2 SLC17A7
YBX1 SYNGR3 CSF2 EPHA3 FZR1 GTF2H3 AKR1C3 CRYGB GNB1 CACYBP ZWINT FOXO4 CREBL2 RABL6 NR2F6 HAB1 GUCY1B2 FBXO24 TAF7L DCUN1D4 CDS2 ZWILCH ELP4 GRK6 H2BC5
C2CD3 DDX52 ADAM22 EPS15L1 BHMT2 AKIRIN2-AS1 PIN1P1 AOX1 CLU DHRS12 KDM6A CACNA1F GK OSGIN1 CRYGC PDGFRA CLASP2 CAMK2B AKR1C2 KAT2B LIG3 NSG2 ADAM23 EN2 AKR1A1
HMGXB4 ANP32A CDK13 MTMR7 GUCY1B1 VAMP2 APBB2 SYTL2 FRS2 ATP6AP2 FAM174B ARID1A ABCF3 CLDN18 PPP6R1 CFH CCNA2 KCTD14 NFIB BBX EI24 CT62 BEST2 ALAS1 FYN
CHIT1 CPNE6 COL1A1 CDK10 TEDC2 TANK CACNA1D P2RX5 PPP1R3D GSTM1 AMHR2 MEIS3P1 PTPRC RAP2A BAIAP3 AKAP9 NOX4 CCND2 RUFY3 APIP C1QA UTP14A CXCR6 CYP39A1 SRCAP
ZNF586 GSC2 PTGES CA5BP1 DGCR8 COL18A1 CASQ2 BRMS1 APBA1 SMC1A ACAD8 CHRD ENSA NPAS2 CRH RIPOR1 MAP2K2 GNA11 CCDC144A FSHB ITGB4 PACSIN3 ABCC3 ADAM17 FAS
ATRX PMVK APOE FSHR EPS8L1 B4GALT3 IRGQ ABCB6 ITGB3 RANBP3 PPIG ENDOU ACOX3 GHR VWA7 KAT8 MPC2 BCL6 DTL PTPRF COPS7B RAB3GAP2 ZNF287 CD3E ADCYAP1
LST1 DST CCNA1 BAX WASHC3 CCT6A ETV2 PLS1 LEPR DNAJC15 SLCO5A1 BIRC2 EEF1D CTSS ATP6V0A2 MIA2 DMTN NCR3 ST3GAL6 COPS8 BASP1 FOXG1 MARF1 PTK2B DNMT3L
CAPG AURKA GNAI2 DLGAP1 PID1 STUM GDF10 APOOL CHRNA2 NFKB2 KCNF1 CEP85 LIMCH1 RASA1 CRYGA ARHGDIA SLC35B1

Down-regulated or lower (245):
ABHD6, DDX43, BMP7, DUSP4, ADCY1, ARRB1, FOXN1, GABRG2, PUM2, PLOD3, ZNF839, BMP5, URI1, ZSCAN12, ASMT, CXCL2, ELK4, FBLN2, ATP2C1, HNRNPA3, CLTB, ADD3, NPAS2, ADAM12, CDC42EP2,
ARL2BP, TM2D3, DSP, TAF6, BAZ2A, JPT2, H2BC9, FPGT, POLR1HASP, MNAT1, MYO1F, ACTB, UTP25, BCL6, ATP9A, GAS2, BLCAP, EVI2B, CCNT2, COA1, ZRSR2, LAGE3, AFF1, TMPRSS3, MYL9,
AMH, EFCAB14, CCDC93, ACTR2, ZYX, APAF1, CRYBB1, TOP2A, GABRR2, BABAM2, AGK, SYNE2, CD44, CXCR1, FUBP1, ZZZ3, FERMT2, CDC14A, YRDC, MOG, GMIP, BTN3A1, ANKRD27, GABBR2, BAD,
ANKHD1, POP4, NOSIP, HROB, BAHD1, DAXX, AASDHPPT, BBS10, ZNF93, CD84, ANXA3, JMJD6, NRIP3, ZNHIT1, ZZEF1, DUSP3, ASGR1, AKAP13, UBE2L6, CASP10, UBE3C, STAT5B, PRR15L, COL4A3, GAPDH,
IL1A, DNASE1L1, CSPG5, LSM14A, TRAPPC6A, LYRM1, CCL5, BBS7, RECK, CD207, HFE, DNAH17, ADAM5, ATP6V1D, CTRL, CHD7, RFX5, CENPC, GPATCH3, DGCR6L, CROCC, USP14, FGFR2, CES2, EBP,
BLK, CD47, TCF3, TIMM17B, ALDOC, P2RY13, C2CD2, HLA-DMA, CALML3, GK, ARRB2, CTTN, FBXO11, BCR, NUS1P3, CCHCR1, GUCY1A2, AMD1, CACNG2, DPP6, MRPL19, DBN1, DCAF8, ADAMTS8, H2AC16,
ARHGDIB, DCAKD, ATP2A3, ZC2HC1C, ELAVL1, CDC123, GUCA2B, HLA-DRA, CGA, ARL6IP4, GNPAT, OXA1L, DCAF7, CES3, EML3, GPR25, CLCN3, ARID4B, PHGDH, PLK1, SLC25A46, B3GALT1, AVPI1, SHB, CALY,
TOX4, DMP1, GATA3, POLD4, CLCA1, DBP, DIPK2B, OXCT1, GGCX, APPBP2, ANXA5, BCKDK, NUP93, GFI1B, CHD3, GLOD4, CDH18, NPRL3, LINC01565, HADH, CDHR5, ARHGAP26, CMKLR1, CD4, EIF4A1,
EED, ARHGAP25, FAM13A, ADGRB1, CD7, DSCC1, ZPBP, ARHGAP35, TUBB6, ZP2, ACTR5, ICA1, PCM1, ASB8, ASB1, GCNT1, ZSCAN16, EIF2AK1, ARHGEF12, SLF2, TCERG1, DEGS1, SMNDC1, RAB3GAP1, TMCO1,
CD244, ADGRE3, CD24, ZNF84, FRZB, ALOX5AP, DNAJC4, ZNRF4, TSPAN3, EIF1, PRDX6, CD3G, LRCH1, ARMC8, GPR161, ADCY2, GABRA5, ARHGAP15, BSPRY, CLINT1
